Down-regulated Genes In Pons Of YAC84Q Tg(hATXN3) Mice GSE117605
Homo sapiens, Enrichr library HDSigDB Human 2021

Study: GSE117605
Set type: gene signatures collected for Huntington's disease research
Resource: https://www.hdinhd.org/

Genes (1422):
PPFIA2, NFAT5, CRIPT, KRT28, TP63, FTH1, PNO1, REV3L, NEXN, MORC2, PYY, SMAD4, POLR1G, CEP76, CDKL5, POU3F2, CCK, GRN, SACK1G, GLIS3, BRWD3, KTN1, SP140, MT2A, CEACAM7,
CD300LF, SERF1A, CYP24A1, H1-4, RPL27A, TP53BP2, MALSU1, H2AC19, MYH11, RUNX2, GYPE, ARL6, DLX3, PCDHGA7, MT-CO2, THEM4, GPR151, CCL13, HOXC5, OLIG2, PTPRQ, XKR6, MEST, IFT43, FOXF2,
DDI1, EXOC6, PCDHA8, SLC29A3, PPARGC1B, CORO6, SLCO6A1, TYMP, GPR183, IL18, LAMTOR5, KCNH7, NCOR2, STARD6, FEM1A, YIF1B, SP2, BMP7, HRCT1, NAA38, PKP2, ENTR1, FASLG, PYHIN1, LRCH3,
DEPDC1B, GPX3, ZFAND6, ZNF99, ONECUT3, SPATA31F2P, NUP98, SERF1B, DCTPP1, CACNA1F, KLK6, CORIN, PHYKPL, POU6F2, ATP5IF1, RPL31, CRIP3, ABRA, LY6G6E, RTN4R, EVI2B, EFNA2, BTBD16, RPUSD1, LRRC75A,
MS4A6A, CIAO2B, NPAS2, COX7B, FMC1-LUC7L2, RNF180, SIGLEC6, PRKDC, CEP112, FAM177A1, MYCT1, NASP, USP50, CAAP1, ZNF398, EIF3K, HTR2A, PPP3R2, PAPOLB, PPP1R1A, DUSP10, NRXN1, GJB6, GABRR2, PNPLA2,
CYSTM1, PCDHB7, HES3, GLI3, DNTTIP2, SAP30L, SPATA9, GSTP1, GNAS, TENT2, ZNF333, TSPEAR, PACC1, ATAD2B, H2AC18, C8G, NDUFA12, SAG, ZDBF2, ZGRF1, UPF3B, NAALAD2, FAM227B, BLOC1S4, BMP2K,
LEO1, EPAS1, HBA2, BAZ2B, HSD3B1, FBRSL1, SULT1A2, XKR4, CCER2, RALGAPA1, PRELID1, HOXB4, ATAD2, R3HDM2, MPP4, NEFH, H2BC21, CREB5, P2RY14, MRPL15, LRRC19, MED29, SLCO1B3, RNF111, CATSPERZ,
FAT2, EMCN, NAV2, CD33, KLHL10, OR51E1, CSMD1, ABHD14A, NDST2, PRICKLE4, B9D2, PSMC3IP, MAP1B, NDUFS8, YPEL3, KMT2C, NDUFB8, TPT1P8, SULT1A1, OCSTAMP, RPP40, TRIOBP, ADH1B, TAGLN2, CREB3L1,
CPA4, OLFML2A, CFAP69, LYZ, PTBP2, RAPH1, PSG1, TXLNG, LBHD1, ANKRD34B, TPT1, ZNF267, NCAM1, FAM193A, HTR2B, SULT1A3, H2BC5, COX7A2P2, ZNF362, GOLM2, SHANK1, XPA, NPAT, PLEKHN1, CDCA4,
SERPINB1, DOCK11, MT-ND2, ZC3H14, CHN2, ZNF784, CRYAB, CDR1, ITGBL1, MED21, SELENOF, GRK1, CLDN4, HSPB6, TASL, TOX2, SH2D3C, IFITM3, LRBA, MTRFR, LENG9, PRIMA1, KNL1, CENPV, R3HDM1,
CSNK2B, FBXO4, NCOA6, CAT, SLURP1, BCL2L15, FBXL16, GPR4, ZMYM2, FGFR3, OR52W1, ATG12, STAP2, NSMCE4A, H3C13, CCDC146, SST, G6PC3, BSN, MYBPC3, TRMT1L, EIF5B, MLIP, ASXL3, TRMT112,
CSNK2A2IP, ITPR1, INO80D, VSIG8, NPPC, PTCHD4, RPS20, SLC60A2, SORBS2, MT-ND6, TMA7B, DPM3, LRRC17, TMEM154, PAIP2, DPYSL2, INSL5, LY96, KLF2, RFX7, NDUFAF6, PRDM8, MGP, COX5A, DNAJC4,
CDK6, H1-3, PSMA2, ACOT13, CCDC3, GPC6, CA7, APOO, ARHGAP10, TET2, SLC8A1, SH2B3, KANSL1L, CD24, MED30, NEUROD1, EIF4EBP1, PLPP4, F2RL2, MICALL2, NPY4R2, CNOT3, IRAK1BP1, DIAPH3, SMC3,
FSTL4, SYN1, LSM1, PRDM5, PCDHB13, ATAT1, BAMBI, VAX2, CEP85L, LRRC39, RPL13, BAZ1A, PCM1, SATB2, PSMC4, SOX18, CNTN6, EPSTI1, GPR171, RPP21, AKAP9, ZNF117, NENF, SRM, WDCP,
GRP, RTCA, GAB3, FLI1, SLC26A1, PRRC2C, SLC35A1, BICD1, NAT8, CCDC28B, MS4A6E, NTAN1, TMEM150B, NIPBL, RPL19, ATXN2, HECW1, SLAIN1, OVOL1, CFAP46, MKI67, CRAT, TAF9, GCNT7, TOMM6,
MCIDAS, TMEM108, BRCA2, UBN2, PRL, RBIS, SLC35F4, TBXA2R, RGS19, UQCR10, ZFHX3, SFR1, RRBP1, H2BC4, PDZD9, ATP11C, FA2H, VSTM4, NRG3, DUT, CLEC2L, ELMOD1, ZNF644, EPHA6, DUOXA1,
UCHL5, NT5C, FYB2, LAMTOR3, CACNG3, ZNF746, BOD1L1, TZMP1, PDCD5, NAT8B, GCHFR, LSM2, ZNF750, ATP1B3, SS18L2, RBM14, POLQ, MPIG6B, CNKSR2, CEP295NL, DHTKD1, COX6C, ARL8B, SOST, DZIP1,
CDK12, APEX2, KCNA2, BBLN, FER, ZNF595, GNG5, TG, DERL3, CIBAR2, CNPY1, IQCK, PABPC1L, BOLA3, RGS5, STK32A, FGF10, BEX1, KMT5A, ERCC1, TRPC6, MALL, ZKSCAN1, CST3, TAX1BP1,
NF1, ZNF638, LMO2, RPL14, GSTM1, ARGLU1, ATN1, PSG8, PLAC9, ZCRB1, TEX15, HOXB6, VMAC, KCNH5, GOLGB1, GAS1, TBCK, ORMDL2, CEP20, PLA2G12A, FAM178B, IFITM2, QKI, ALMS1, GADD45GIP1,
SLC5A4, PRDM9, ANO3, MAML2, SLC35G2, UTS2B, ARHGEF18, TEX47, CCL8, OSGIN1, GUCY1A2, SSC5D, UIMC1, DTNB, ELL3, NDUFV3, HDAC9, MS4A4E, ZNF407, IFITM1, ZNF182, LIMD2, CHCHD10, PCDHGB8P, APOA1,
ASH1L, KLF5, ZNF804B, CCL11, RPS5, SELPLG, ZNF490, CENPX, METTL21EP, C2CD4D, LRRC18, ARHGEF39, ARID1A, FCGR2A, FGD4, CDKAL1, CEACAM5, GAMT, SETD2, NDUFAB1, ZFHX4, SCAPER, DCC, PRPF40A, UBA52,
DEXI, CRLS1, RP9, CENPU, SMIM29, S100A11, SULT1A4, CXCR1, DARS1, SEC24B, DNAJC21, CEACAM1, COQ4, QRICH1, FAM50A, TPGS1, MAPK6, SEMA6A, CTHRC1, SRGN, CLOCK, OSCAR, BRI3, LTBP2, SASS6,
WDR44, SGCD, DCDC2C, S100A8, MORN2, NRG1, ZIC5, CD79A, H2AC20, NUFIP2, RERE, PLA2R1, NPY, ADH1C, SAP130, FHL2, IER5L, NDUFB7, GP1BB, SMARCA1, MTX1, VEGFB, SYN3, ERFE, PARP2,
EPB41L5, CCDC74A, CAPZB, SUMO2, ARID2, H2AC8, PDS5A, HIF1A, SYT10, STRN3, GNAZ, ANGPTL3, LCP2, CMAHP, COX7A2, PCDH11Y, NDST3, TMEM258, SYNE1, HS3ST3B1, HOXA5, CCDC66, COX20, SNAPC3, SNAI2,
PDE6G, PRADC1, NUP214, ALG3, GJA1, RAB4A, POM121C, ORC6, ZFAND5, LIN7B, ARG2, CCDC59, TSPAN18, RIF1, CD28, HCN1, TBC1D19, DYNLRB1, IFT70A, MUSTN1, DDX3Y, ELK4, UCHL3, HOXB7, CHGA,
DLX6, HACD1, TIMM10, UBALD1, HSPB1, PCBD2, GRIN2A, DCAKD, GLI2, PGLYRP1, ERC2, SCML2, PCDHB12, PCDHA6, SMPX, DDT, ANKRD17, PIBF1, PFDN5, PCLO, VCAN, ZNF511, CEP162, NME1, ENDOG,
FGFBP3, GSTM5, TH, HERPUD2, SCX, PPP1R17, COA3, HS3ST3A1, IGFBP7, CALD1, OPN4, LY86, TMA7, RAD9B, ZFP37, DMRT3, OPTC, IL20RB, ZBED6, DESI1, SLC7A15P, GABRG3, YLPM1, BICRA, PODXL,
REEP6, CHCHD5, SEPTIN1, PLPP3, ZNF292, MRPL54, EVA1B, NPTX1, DST, ZNF280C, FILIP1L, INKA1, GRPR, RPL32, KLHL17, GDF10, ONECUT1, WDR89, PPA2, TACR1, CARMIL1, CES2, PLSCR1, CCND3, MRPL34,
FDX2, SLC6A20, DKK1, PILRB, HPCAL1, PCBP3, IMP3, GINS2, SRGAP1, NTM, FUT8, RPL28, ADH1A, STAG1, VPS13B, APRT, CD248, PAPOLA, ZNF107, H2BC13, RPL36, PTGES3, ZMIZ1, DDX59, VKORC1,
CCNK, EFNA1, POGZ, BEX2, RPL17, TMEM35B, CFP, STX19, SNTG1, MT-CYB, GSTA5, AFF2, ZNF865, MBD5, ADNP, CMYA5, TAS1R3, HELZ, P4HA3, HCFC1R1, MRTFB, H3C15, ATP5MK, EDF1, MMAA,
SLC13A1, CCSER1, ANKRD34C, ARC, NUP43, NDUFS7, CORO1B, SPA17, IL2, MAP3K7CL, GNG13, GATAD2B, RRAS, ANKRD29, TRNP1, GSTA3, POU4F1, MUCL3, FOXQ1, IL18BP, CYBB, PXK, AGPAT2, FMC1, PF4,
ANKIB1, ID3, STAC, NLGN1, LINGO2, NEDD8, MMRN1, TAOK1, RARA, CBLL1, DNAH11, OPRM1, TMEM160, CDH12, CENATAC, CCDC38, MCMBP, COCH, GSDMA, IDH3G, KLF12, ARHGEF33, RPL21, ASTE1, MDGA2,
ARHGAP6, GABRB1, HIVEP3, KMT2E, RAPSN, GRIK2, SP140L, PLCB1, ALAS2, CFAP47, GLIS1, ZNF493, GPRIN3, ENG, MGMT, CCL27, IGFLR1, RPLP2, ZNF382, AMD1, EPHX4, CCDC121, MAL, DGKA, RTP3,
ARHGDIG, AKIRIN2, NRXN3, LYSMD2, ZNF600, RORB, WNT10A, ZNF728, CNOT4, H2BC7, FAM186A, PDE8A, CAPS2, ADAMTS6, ZFR, APBB2, PSG9, MARCHF11, PSG6, TCF7, WBP1, CRTAM, IGF2BP3, CENPI, PLEC,
RPS27L, RGS1, PALM2AKAP2, HSPB7, GLCCI1, ATG10, ABI3BP, FN1, FAM135B, ZNF729, METTL21C, RPRD2, SELENOM, TMEM82, MRPS2, FAM221B, POLR2A, GAS2L3, C5AR1, PTGDS, ZNF652, MT-ND3, ZNF235, PSG3, PLAGL1,
FAM89B, PENK, RANBP9, METTL23, CAMTA1, TFG, COMMD3-BMI1, PSMG4, TMEM254, HBA1, ZNF800, ANKEF1, USF3, SPTA1, DAP, CEP290, BHLHA15, GRINA, SEC11C, ZFP14, ZNF716, SNCG, ATP5PD, GABRA6, HIGD1B,
APOC1, CENPF, SCAND1, GYPB, FIGN, HGS, FZD3, PHF14, MYLK4, CNTN4, LSM7, SBK3, NR4A2, GNAT1, SHC3, WIPF3, RGCC, ADGRV1, BASP1, GDE1, GIGYF2, ZBTB6, ZNF580, SEC24A, RTRAF,
ACTA2, TENM4, LRRIQ1, RPL27, SPDYA, UQCRQ, SELP, KRTCAP2, ISCU, CBR1, LIN7A, CBFA2T3, GLRX5, PALMD, GEMIN7, CHIC1, LAMP2, ARFGEF3, TMEM45A, UBE2E3, SIGLECL1, ZDHHC22, DNAJC24, SACK1D, AXIN2,
TM4SF20, UBC, MSRA, NPAS3, UQCRB, NPY4R, TTC39DP, SNAP91, RPL4, GNAI2, SPATA7, EP300, IQCJ, TREX1, CDH3, PCDHA7, DPCD, DGKH, MAGEB16, ZNF732, CD180, ONECUT2, CAMK4, CMTM7, RIMS2,
NDUFAF4, REV1, EXPH5, LPP, COX6A1, PRR36, ALAS1, MYL9, RPL10A, SP100, HMX2, PYY3, NDUFAF2, BPTF, AJAP1, KCNG1, PDIA4, CSMD3, PLCB4, UNC13D, YBX3, RBM33, PITPNB, GFRA2, STK3,
OSMR, DHRS3, COPS9, PPBP, PRXL2A, IDUA, SLC26A3, OLFM1, IGSF9B, TTN, CLDN8, DCXR, METTL27, RBM4, NRK, TLCD2, FXYD5, JUN, FCGR2B, GRIN2B, CCDC15, BNC2, ELOF1, ABCC9, DYNLT5,
RAD50, FAU, LST1, NXPE2, PCDHA9, PCP2, LNPEP, CTNNA3, BMI1, TCP11L1, CISD1, NAB1, SHISAL2B, HSD3B2, LRRC7, SWT1, SUMO3, PHF6, SFRP5, COX8A, JMJD1C, MED26, FOXP2, OGN, SPATA31F1,
CABYR, GABRD, CMTM5, FUT9, FCGR2C, CCDC171, CALR4P, CISD3, CEACAM6, CCDC18, PLEKHA5, SCMH1, H2BC8, WFIKKN1, ERBIN, ELAVL4, GSTM2, GAL, GFY, CCNB1, DCDC2B, CARD19, DMRTC1B, H2BC10, TMSB10,
FAR2, RINL, ZNF208, FOXJ3, EZHIP, ST3GAL6, WASL, CEP350, CARTPT, CEACAM21, HYKK, PMS1, TLCD3A, TRIR, LAMA4, GCM1, CBLN3, KIF24, PBDC1, H2BC11, NT5DC2, WNK1, OMD, GNG3, PERP,
SMAP1, SAP25, GNG5B, CNTN5, GPR82, SLITRK3, NDUFA6, H3C14, HSD17B2, CALB1, SPATA33, FOXD1, ERI1, KCNJ16, PCGF6, VPS37A, PF4V1, COMTD1, PPDPF, SYCP2, PDE5A, LETM2, DMD, TGFA, NTSR1,
CTXN3, FXYD1, NEFM, FAT4, POM121, SF3B6, ZNF880, USH2A, ANXA3, NTSR2, ARPP21, SLC5A12, EEF1AKMT1, FXYD7, DMXL2, SLCO1B1, ZNF708, VIP, MTERF3, MSH5, AIF1, MT-ND5, PIK3C2A, CREBBP, OPN3,
XKRX, CD300LD, ASAP2, BARHL2, B3GNT5, GPR88, STX11, MRPS24, ST6GALNAC2, PLIN4, NXT1, EXOC4, COX7C, TRPM6, RNF126, RAMP2, PAX8, SNX3, ACD, SCG5, ANGPT4, RTL8C, DALRD3, GLIPR1, NABP2,
HMGA1, TANC2, CLTC, DMRTC1, USP2, IFT20, RLN3, LYRM1, ZNF771, GFRA4, PDE6H, PTPN22, GYPA, SIGLEC24P, NFIA, MPC2, PROSER1, CD68, TYMS, RASGEF1B, RAD52, PPARGC1A, GABBR2, MAMLD1, HIPK2,
PSG7, MRPS15, RASL10A, PRR15L, NBEAL1, NDUFC1, PCDHGB1, KLF3, MYH7, SH3RF3, HROB, MCC, EPYC, ZNF90, MFAP4, PABPC5, FOXC1, AOC3, HNF1B, RPGRIP1, CXCR2, CALCA, PCGF1, MT1X, SVEP1,
PCDHB8, GSTA2, DDTL, UBE2E1, KCNIP3, PIK3R5, MRPL53, MMP13, AIG1, CFAP126, ANTKMT, SYNE2, HMGCS1, TMEM158, TEDDM1, SPACA6, ETHE1, THOC7, EBF1, NR2F1, OTOS, HAS2, H2BC6, CTNND2, POLR2C,
NETO2, BLOC1S1, ESRP1, RAB5A, CREG1, SH3BGRL3, NDST4, ZBTB20, ASCC3, ZFP36L2, TRA2A, PDE6A, GJB2, MUC6, HYPK, RTL8B, POLR2I, ADGRL4, TTC9B, SLC22A8, RWDD1, LY6G6F, HIF3A, SLCO1B7, KHDRBS3,
ANKDD1B, NPY5R, WHAMM, QSER1, MRPL30, H2AC4, ZC3H6, SERPIND1, FAM107A, RPL37, ETAA1, POM121B, GTF3A, ATF2, PSG4, NDNF, CAMK2N2, APC, SERPINA10, IRF6, CD300E, ZNF718, MMP12, NEUROD2, TIMM8B,
PTCHD1, ADHFE1, DYNLL1, GPR75, HOXB5, UPF2, RPL18A, CCDC183, MS4A4A, RAB5IF, SPATA31F3, FAM135A, TAF10, TRPV3, VPS25, MARF1, TFAP2A, ZNF711, C1QTNF2, TAC3, PP2D1, SLC38A6, PRDM7, PMP22, PCDHB11,
CRYAA, CCDC169, ELOB, ZNF726, MAST4, PCDH11X, TM2D1, ALG11, CBLL2, DCST1, POP7, ZMAT1, MMACHC, IL12A, CDK2AP2, IL36G, TMED3, IFT70B, TSR3, AGBL1, ERC1, NMRK1, GPR139, LRTM1, UBE3D,
NCAPG, CPA6, FOXP1, PDGFA, CITED1, CFAP300, CHERP, RUNX1T1, IFITM10, PCLAF, GSTA1, GIN1, MRPS6, SIGLEC1, ALKBH7, IL16, RPS19BP1, PTPRD, TRIM40, CD209, FMN1, PDAP1, SDCBP2, CCDC74B, ZNF91,
MFAP3, ZNF488, APPL2, HLX, NOP10, ANKRD12, ZNF418, FAT3, NFKBIB, RDH5, RTL8A, MNDA, HINT1, ALKBH6, C1QL1, MT-ND4L, IL33, PLP1, LXN, ZNF136, ZNF385B, NRN1L, EFCAB5, AKAP5, UBB,
RIC8B, FXYD2, SI, CATSPERE, RBM14-RBM4, ZNF804A, DDX3X, TMEM60, PTRHD1, RBM38, TRIM59, MEGF11, ZDHHC21, ZFP2, NEB, CKAP2L, TCEA3, SNX16, BMPR2, TIPIN, SPAG8, DCTD
